# Simotinib_A-172

Organism: Homo sapiens
Source: Harmonizome dataset Tahoe Therapeutics Tahoe 100M Perturbation Atlas
Set type: drug perturbation
Association: gene-drug perturbation associations by differential expression of gene following drug perturbation
Measurement: gene expression by RNA-seq

Simotinib perturbation in A-172 cell line (Tahoe Therapeutics)

Increased expression (100):
- DCBLD2 (discoidin, CUB and LCCL domain containing 2)
- FBN1 (fibrillin 1)
- SPARC (secreted protein acidic and cysteine rich)
- TRIO (trio Rho guanine nucleotide exchange factor)
- ABCA1 (ATP binding cassette subfamily A member 1)
- MT2A (metallothionein 2A)
- COL1A2 (collagen type I alpha 2 chain)
- MYOF (myoferlin)
- ATP13A3 (ATPase 13A3)
- CD44 (CD44 molecule (IN blood group))
- GPC6 (glypican 6)
- KLF7 (KLF transcription factor 7)
- COL8A1 (collagen type VIII alpha 1 chain)
- FNDC3B (fibronectin type III domain containing 3B)
- RHOBTB3 (Rho related BTB domain containing 3)
- PRELID2 (PRELI domain containing 2)
- SERPINE1 (serpin family E member 1)
- DST (dystonin)
- PHLDA1 (pleckstrin homology like domain family A member 1)
- ZBTB20 (zinc finger and BTB domain containing 20)
- LOXL2 (lysyl oxidase like 2)
- B2M (beta-2-microglobulin)
- RUNX1 (RUNX family transcription factor 1)
- PLAT (plasminogen activator, tissue type)
- PSD3 (pleckstrin and Sec7 domain containing 3)
- KCNMA1 (potassium calcium-activated channel subfamily M alpha 1)
- AKT3 (AKT serine/threonine kinase 3)
- RSAD2 (radical S-adenosyl methionine domain containing 2)
- DPYSL3 (dihydropyrimidinase like 3)
- FLNB (filamin B)
- ADAM9 (ADAM metallopeptidase domain 9)
- SEMA5A (semaphorin 5A)
- GLIS3 (GLIS family zinc finger 3)
- CACNA2D3 (calcium voltage-gated channel auxiliary subunit alpha2delta 3)
- YEATS2 (YEATS domain containing 2)
- STC1 (stanniocalcin 1)
- SVIL (supervillin)
- NHS (NHS actin remodeling regulator)
- TFPI (tissue factor pathway inhibitor)
- LDHA (lactate dehydrogenase A)
- NEK7 (NIMA related kinase 7)
- ARL4C (ARF like GTPase 4C)
- UAP1 (UDP-N-acetylglucosamine pyrophosphorylase 1)
- AVL9 (AVL9 cell migration associated)
- ITGB1 (integrin subunit beta 1)
- WWTR1 (WW domain containing transcription regulator 1)
- CD109 (CD109 molecule)
- KIFAP3 (kinesin associated protein 3)
- ERRFI1 (ERBB receptor feedback inhibitor 1)
- PKM (pyruvate kinase M1/2)
- SLC8A1 (solute carrier family 8 member A1)
- ESYT2 (extended synaptotagmin 2)
- CTSB (cathepsin B)
- SLC22A23 (solute carrier family 22 member 23)
- SP3 (Sp3 transcription factor)
- FNIP1 (folliculin interacting protein 1)
- ANKRD36 (ankyrin repeat domain 36)
- NAV1 (neuron navigator 1)
- ARRDC3 (arrestin domain containing 3)
- AUTS2 (activator of transcription and developmental regulator AUTS2)
- HDAC9 (histone deacetylase 9)
- GNA13 (G protein subunit alpha 13)
- ADAM17 (ADAM metallopeptidase domain 17)
- EIF1 (eukaryotic translation initiation factor 1)
- DAB2 (DAB adaptor protein 2)
- MTR (5-methyltetrahydrofolate-homocysteine methyltransferase)
- MEF2A (myocyte enhancer factor 2A)
- ITGA2 (integrin subunit alpha 2)
- SEPTIN9 (septin 9)
- ZNF292 (zinc finger protein 292)
- NFE2L1 (NFE2 like bZIP transcription factor 1)
- PGK1 (phosphoglycerate kinase 1)
- IFIT2 (interferon induced protein with tetratricopeptide repeats 2)
- DLG1 (discs large MAGUK scaffold protein 1)
- PPFIBP1 (PPFIB scaffold protein 1)
- TANC2 (tetratricopeptide repeat, ankyrin repeat and coiled-coil containing 2)
- IL1RAP (interleukin 1 receptor accessory protein)
- CDC42BPA (CDC42 binding protein kinase alpha)
- AFF3 (ALF transcription elongation factor 3)
- C5orf15 (chromosome 5 open reading frame 15)
- COL3A1 (collagen type III alpha 1 chain)
- NOTCH2 (notch receptor 2)
- CLU (clusterin)
- SBF2 (SET binding factor 2)
- PRKD3 (protein kinase D3)
- CNIH3 (cornichon family AMPA receptor auxiliary protein 3)
- SYTL3 (synaptotagmin like 3)
- TENM3 (teneurin transmembrane protein 3)
- NAP1L1 (nucleosome assembly protein 1 like 1)
- FADS2 (fatty acid desaturase 2)
- ANKRD36C (ankyrin repeat domain 36C)
- SCD (stearoyl-CoA desaturase)
- STAT1 (signal transducer and activator of transcription 1)
- ANTXR1 (ANTXR cell adhesion molecule 1)
- CYLD (CYLD lysine 63 deubiquitinase)
- TDRD7 (tudor domain containing 7)
- LPP (LIM domain containing preferred translocation partner in lipoma)
- COL5A2 (collagen type V alpha 2 chain)
- KIAA1217 (KIAA1217)
- RBMS3 (RNA binding motif single stranded interacting protein 3)

Decreased expression (100):
- HSPA5 (heat shock protein family A (Hsp70) member 5)
- IGFBP3 (insulin like growth factor binding protein 3)
- VIM (vimentin)
- AKAP12 (A-kinase anchoring protein 12)
- HSP90B1 (heat shock protein 90 beta family member 1)
- GAPDH (glyceraldehyde-3-phosphate dehydrogenase)
- FN1 (fibronectin 1)
- MAP1B (microtubule associated protein 1B)
- CALR (calreticulin)
- NDRG1 (N-myc downstream regulated 1)
- PTMA (prothymosin alpha)
- AHNAK (AHNAK nucleoprotein)
- CANX (calnexin)
- TPM4 (tropomyosin 4)
- ABL2 (ABL proto-oncogene 2, non-receptor tyrosine kinase)
- P4HB (prolyl 4-hydroxylase subunit beta)
- ADAMTS6 (ADAM metallopeptidase with thrombospondin type 1 motif 6)
- S100A10 (S100 calcium binding protein A10)
- EGFR (epidermal growth factor receptor)
- COL5A1 (collagen type V alpha 1 chain)
- CSTB (cystatin B)
- TIMP2 (TIMP metallopeptidase inhibitor 2)
- ABI3BP (ABI family member 3 binding protein)
- ITGA5 (integrin subunit alpha 5)
- FBXO11 (F-box protein 11)
- TPT1 (tumor protein, translationally-controlled 1)
- MACF1 (microtubule actin crosslinking factor 1)
- COPA (coat protein complex I subunit alpha)
- VDAC1 (voltage dependent anion channel 1)
- HDLBP (high density lipoprotein binding protein)
- CDC42EP3 (CDC42 effector protein 3)
- JUN (Jun proto-oncogene, AP-1 transcription factor subunit)
- P4HA2 (prolyl 4-hydroxylase subunit alpha 2)
- RRBP1 (ribosome binding protein 1)
- ASH1L (ASH1 like histone lysine methyltransferase)
- GNB1 (G protein subunit beta 1)
- LMNA (lamin A/C)
- TMSB10 (thymosin beta 10)
- VEGFA (vascular endothelial growth factor A)
- RAB7A (RAB7A, member RAS oncogene family)
- HSPA9 (heat shock protein family A (Hsp70) member 9)
- RABGEF1 (RAB guanine nucleotide exchange factor 1)
- FLT1 (fms related receptor tyrosine kinase 1)
- GOLGB1 (golgin B1)
- CDH13 (cadherin 13)
- ARPC2 (actin related protein 2/3 complex subunit 2)
- VMP1 (vacuole membrane protein 1)
- ANKRD11 (ankyrin repeat domain 11)
- IARS1 (isoleucyl-tRNA synthetase 1)
- IRF2BP2 (interferon regulatory factor 2 binding protein 2)
- ZFP36L1 (ZFP36 like 1 zinc finger CCCH-type)
- PJA2 (praja ring finger ubiquitin ligase 2)
- COPB2 (coat protein complex I subunit beta 2)
- MTDH (metadherin)
- ARHGEF10 (Rho guanine nucleotide exchange factor 10)
- FAM107B (family with sequence similarity 107 member B)
- KDM4B (lysine demethylase 4B)
- PDIA6 (protein disulfide isomerase family A member 6)
- AHNAK2 (AHNAK nucleoprotein 2)
- YWHAZ (tyrosine 3-monooxygenase/tryptophan 5-monooxygenase activation protein zeta)
- STAU1 (staufen double-stranded RNA binding protein 1)
- CALM2 (calmodulin 2)
- EGR1 (early growth response 1)
- DSPP (dentin sialophosphoprotein)
- SEC24D (SEC24 homolog D, COPII component)
- SORBS2 (sorbin and SH3 domain containing 2)
- POTEF (POTE ankyrin domain family member F)
- ZSWIM6 (zinc finger SWIM-type containing 6)
- INSIG1 (insulin induced gene 1)
- MDM2 (MDM2 proto-oncogene)
- HILPDA (hypoxia inducible lipid droplet associated)
- ERC2 (ELKS/RAB6-interacting/CAST family member 2)
- FTL (ferritin light chain)
- SH3KBP1 (SH3 domain containing kinase binding protein 1)
- LIMS1 (LIM zinc finger domain containing 1)
- TGFB1 (transforming growth factor beta 1)
- CENPF (centromere protein F)
- DIRAS3 (DIRAS family GTPase 3)
- RPS24 (ribosomal protein S24)
- CTSD (cathepsin D)
- GDF15 (growth differentiation factor 15)
- PDLIM5 (PDZ and LIM domain 5)
- TAOK1 (TAO kinase 1)
- ASPH (aspartate beta-hydroxylase)
- PTPN12 (protein tyrosine phosphatase non-receptor type 12)
- CDK13 (cyclin dependent kinase 13)
- SH3GL1 (SH3 domain containing GRB2 like 1, endophilin A2)
- ZFAND3 (zinc finger AN1-type containing 3)
- F3 (coagulation factor III, tissue factor)
- RAB5A (RAB5A, member RAS oncogene family)
- FTH1 (ferritin heavy chain 1)
- PFN1 (profilin 1)
- FOSL1 (FOS like 1, AP-1 transcription factor subunit)
- TTC17 (tetratricopeptide repeat domain 17)
- FSTL1 (follistatin like 1)
- PTPN14 (protein tyrosine phosphatase non-receptor type 14)
- ARL6IP1 (ARL6 interacting reticulophagy regulator 1)
- VKORC1 (vitamin K epoxide reductase complex subunit 1)
- HERC4 (HECT and RLD domain containing E3 ubiquitin protein ligase 4)
- GADD45B (growth arrest and DNA damage inducible beta)
